Set: DRG2
Species: Homo sapiens
Database: Harmonizome dataset CM4AI KOLF21J CRISPRi Gene Perturbation Atlas
Description: developmentally regulated GTP binding protein 2. This gene encodes a GTP-binding protein known to function in the regulation of cell growth and differentiation. Read-through transcripts containing this gene and a downstream gene have been identified, but they are not thought to encode a fusion protein. This gene is located within the Smith-Magenis syndrome region on chromosome 17. [provided by RefSeq, Jan 2012] (NCBI Entrez Gene Database, 1819)
Set type: gene perturbation
Association: gene-gene perturbation associations by differential expression of gene A following perturbation of gene B
Measurement: gene expression by RNA-seq

Increased expression (278):
NAPSA, LYVE1, GFAP, MSC, LRG1, TNC, ADH1B, SERF1A, RAPSN, SFTPD, NOTUM, B3GALT2, TDRD1, PJA1, TMEM100, SLC5A7, AKAP14, ZNF492, IGFL2, JUNB, SLC16A11, HGF, DPEP1, NCF2, C8orf48,
APLN, SH2D7, TDRD9, LRRC10B, SPNS2, CNDP1, PANO1, MIXL1, SGCA, FGF8, SMCO3, LTBR, TPH1, FXYD2, EYA4, MS4A12, NLRP9, NPB, RAMP1, COL15A1, MUC20, ATOH1, MPL, CPLX1, HMX1,
RTP3, GPAT2, CFAP53, GAD1, TIE1, EPHB3, MYOZ2, TEX53, GPR31, POM121L2, SMLR1, IFIT1B, ASB9, TMEM190, ARL14EPL, NDP, ABCB11, WNT9B, GDF6, CLDN22, RAG1, OTOF, SMIM47, H3C13, SHISAL2A,
ARMH2, DNAAF6, DHFR2, ELOA2, CFAP157, SMIM36, NIBAN3, SPATS1, TMOD4, CCR8, CCR4, PRR4, COX6B2, DMP1, RHOXF2, MTNR1B, GABRB2, CFAP144, OR2A7, P2RY2, KLHL35, PLVAP, SBK3, CRYAB, LGALS7B,
TNFRSF18, NPFF, PIWIL1, RASAL3, DEPDC7, TGFBR3L, LRIT3, CXCL14, NR1I3, CATSPER3, LDHAL6A, CBLN3, BBS5, EGFLAM, CDCP2, CIDEA, CH25H, CNPY4, PCDHAC1, EDN1, BHMT, DNAH12, SERF2, ALDH3A1, CLRN2,
PCP4, MEIS1, CNGB1, KLHL1, PLA2G4D, PAG1, CASS4, MPZL2, MANEA, OPRK1, APOB, VAX2, PCDHGB1, DRC1, KLF4, IL21R, CTSF, SYNGR4, RNF128, KLK11, PTH2R, TBX1, CALR3, CRYBA1, AMN,
GDPD4, MROH5, TIPE2, SSC5D, ERICH6B, SLC47A2, CALCOCO1, CBX8, HCLS1, PRTN3, LYL1, IL1A, COL17A1, PCDH12, TAGAP, FCN1, A1CF, RAB3IL1, PTPN7, SEZ6L, ANKRD37, TK2, RIIAD1, SPTLC3, REEP1,
CHAD, APOL6, APOL3, GOLGA8R, GJC2, HHIPL2, MSANTD1, KCTD4, FRMPD1, NELL1, PRSS54, ANKRD62, ART1, DNAH6, TBC1D26, CD177, SLCO1C1, ZNF835, CCDC152, H2BC17, APPL1, IPCEF1, STK31, EVA1A, SH3RF1,
DUS4L, TM6SF1, RNF121, PRNP, LRRC3, TRPC3, IL11, RPS6KB2, TRAPPC2L, DHRS2, MOGAT1, STK38, RND3, ISG20, CCT5, NIPA1, SLC27A3, C2orf76, PODXL2, KRR1, SIRT4, LZTFL1, ARL10, ALOX5, RPL9,
EEF1D, RPS16, DGCR6L, RPSA, AP4S1, LPIN3, IL10RB, PSD4, COLEC11, NFKBIA, ZCCHC10, P3H4, CLDN20, ITGAV, PLXND1, ORAI3, ZNF317, GLRX3, URB1, LCN2, CEL, FLACC1, ART4, SPC25, MMRN2,
MAF1, SMCO2, DGKG, ROMO1, MTUS1, VILL, SNRPD3, ZFP36, ATP12A, RASGRP3, IFNGR1, AFMID, ZNF23, CFAP221, AHDC1, H4C9, FAM117B, TNRC6C, LMNA, RAB5A, TMEM50B, ADSS2, DAZAP1, PDZK1, ILKAP,
DHX57, MEX3D, ADAMTSL3

Decreased expression (119):
LGR6 FGF22 SHBG CD96 TMEM45B DNAJC4 DPF3 CHORDC1 PCDHA4 TTBK1 OTX1 C1orf53 BRMS1L GSTM2 MYBPC1 IRAK2 BLOC1S3 ADAM32 ELL3 IGFL4 IFI27 CRLF2 MAP2K5-DT CMKLR2 EPHA3
POU2F3 CD247 EFCAB12 KY NOTCH2NLA SLC17A7 VXN TMEM179 SOD3 PLEKHD1 MLANA TADA2B TNNI3K C1QTNF7 ADGRB2 KDM4D RPP14 LRRC37A ICAM3 CORO2B FNBP1L DTNBP1 SOX3 GPAT4 LAMA3
RBM45 MELK GEMIN6 CCDC112 PARP14 DIO2 SIK1 NEK10 NR5A2 ZDHHC12 ZDHHC9 SAFB2 BMP1 RAB3A ADCK5 DCDC2 CCNB1 VAPA NODAL ABCC6 IL20RA EID2 ZHX1 DOCK8 EVI5
ANO9 EEIG2 GTF2I SYNE1 BTN3A2 NEFH CDX4 INAFM1 ILF3 CADM1 MTERF3 ZNF565 PIPOX LRRTM3 CCDC92B PPP3CA CLASP1 PDPK1 IGSF9B PDE9A CNOT2 ZNF280C REEP5 DLGAP5 FCHO1
MIEF1 ALKBH5 BLTP1 CLIC6 ARPC1B NAA40 FGD1 SLC16A5 PWWP3B HS3ST1 IRF9 EGR1 PRADC1 BTG1 PCBP1 UACA PCMTD2 GALT ESCO1
